Set: BA-59-EN38_0.01uM
Species: Homo sapiens
Database: Harmonizome dataset NIBR DRUG-seq U2OS MoA Box Gene Expression Profiles
Description: Dose=0.01uM (Novartis)
Set type: drug perturbation
Association: gene-drug perturbation associations by differential expression of gene following drug perturbation
Measurement: gene expression by RNA-seq

Increased expression (3):
- THOC6 (THO complex subunit 6)
- RPS21 (ribosomal protein S21)
- ARHGEF39 (Rho guanine nucleotide exchange factor 39)

Decreased expression (5):
- BYSL (bystin like)
- NAA60 (N-alpha-acetyltransferase 60, NatF catalytic subunit)
- SLC6A4 (solute carrier family 6 member 4)
- CCDC9B (coiled-coil domain containing 9B)
- SDHAF1 (succinate dehydrogenase complex assembly factor 1)
